# LJP006 MCF10A 3H-withaferin-a-10

Organism: Homo sapiens
Source: Enrichr library LINCS L1000 Chem Pert
Set type: genes differentially expressed after treatment with a drug or compound
Resource: https://clue.io/

Up-regulated or higher (76):
- PSPH (phosphoserine phosphatase)
- TCF7L2 (transcription factor 7 like 2)
- DHRS2 (dehydrogenase/reductase 2)
- HEPH (hephaestin)
- OSR2 (odd-skipped related transciption factor 2)
- PEG3 (paternally expressed 3)
- ME1 (malic enzyme 1)
- JUN (Jun proto-oncogene, AP-1 transcription factor subunit)
- DNAJB1 (DnaJ heat shock protein family (Hsp40) member B1)
- FOSB (FosB proto-oncogene, AP-1 transcription factor subunit)
- ATF3 (activating transcription factor 3)
- TFF1 (trefoil factor 1)
- EGR1 (early growth response 1)
- STC1 (stanniocalcin 1)
- IGLV3-19 (immunoglobulin lambda variable 3-19)
- CXCR4 (C-X-C motif chemokine receptor 4)
- SFRP1 (secreted frizzled related protein 1)
- IGKV1-5 (immunoglobulin kappa variable 1-5)
- DNAJB4 (DnaJ heat shock protein family (Hsp40) member B4)
- HSPA6 (heat shock protein family A (Hsp70) member 6)
- SLC4A4 (solute carrier family 4 member 4)
- XBP1 (X-box binding protein 1)
- NAP1L3 (nucleosome assembly protein 1 like 3)
- DUSP1 (dual specificity phosphatase 1)
- REG1A (regenerating family member 1 alpha)
- CXCL5 (C-X-C motif chemokine ligand 5)
- SYNGR3 (synaptogyrin 3)
- NDN (necdin, MAGE family member)
- GSTM3 (glutathione S-transferase mu 3)
- S100A10 (S100 calcium binding protein A10)
- CHAC1 (ChaC glutathione specific gamma-glutamylcyclotransferase 1)
- CNOT4 (CCR4-NOT transcription complex subunit 4)
- ZFP36 (ZFP36 zinc finger CCCH-type)
- ABCC5 (ATP binding cassette subfamily C member 5)
- HMGCS1 (3-hydroxy-3-methylglutaryl-CoA synthase 1)
- HERPUD1 (homocysteine inducible ER protein with ubiquitin like domain 1)
- DUSP2 (dual specificity phosphatase 2)
- HSPA1A (heat shock protein family A (Hsp70) member 1A)
- SPATS2L (spermatogenesis associated serine rich 2 like)
- PODXL (podocalyxin like)
- SLC2A3 (solute carrier family 2 member 3)
- IGLJ3 (immunoglobulin lambda joining 3)
- H2BC12 (H2B clustered histone 12)
- PMAIP1 (phorbol-12-myristate-13-acetate-induced protein 1)
- SLC7A11 (solute carrier family 7 member 11)
- BEX1 (brain expressed X-linked 1)
- RPS4Y1 (ribosomal protein S4 Y-linked 1)
- SCGB2A2 (secretoglobin family 2A member 2)
- CD69 (CD69 molecule)
- MAGEA1 (MAGE family member A1)
- RBPMS (RNA binding protein, mRNA processing factor)
- GATA2 (GATA binding protein 2)
- ACSS3 (acyl-CoA synthetase short chain family member 3)
- PEG10 (paternally expressed 10)
- RBP1 (retinol binding protein 1)
- RGS2 (regulator of G protein signaling 2)
- IGL (immunoglobulin lambda locus)
- FOS (Fos proto-oncogene, AP-1 transcription factor subunit)
- BAG3 (BAG cochaperone 3)
- H1-2 (H1.2 linker histone, cluster member)
- JMJD6 (jumonji domain containing 6, arginine demethylase and lysine hydroxylase)
- INSIG1 (insulin induced gene 1)
- RPL39L (ribosomal protein L39 like)
- PDZK1 (PDZ domain containing 1)
- CRYAB (crystallin alpha B)
- CRYBG1 (crystallin beta-gamma domain containing 1)
- NRCAM (neuronal cell adhesion molecule)
- JUNB (JunB proto-oncogene, AP-1 transcription factor subunit)
- PPP1R15A (protein phosphatase 1 regulatory subunit 15A)
- PHIP (PHIP subunit of CUL4-Ring ligase complex)
- CREM (cAMP responsive element modulator)
- MXRA5 (matrix remodeling associated 5)
- PHLDA1 (pleckstrin homology like domain family A member 1)
- HMOX1 (heme oxygenase 1)
- KIF5C (kinesin family member 5C)
- H2BC12L (H2B clustered histone 12 like)

Down-regulated or lower (39):
ALCAM, AQP3, ATF5, CEACAM5, CTSK, CYP2A6, DCN, DUSP6, EPHA3, GNPTAB, HES1, HOXB2, HPGD, HSD11B1, IER3, KCNK3, KCNS3, LGALS3BP, MYC, NFKBIA, NNMT, NR2F2, NUAK1, ORM1, PTMA,
PTPN3, S100A2, S100A8, S100A9, SCGB1A1, SEMA3C, SERPINB5, SLC25A5, STAP1, TARBP1, TDO2, TMEM123, TREM1, TXNIP
